Organism: Homo sapiens
Source: Enrichr library Sciplex Drug Perturbation Signatures 2025
Set type: genes differentially expressed after treatment with a drug or compound
Resource: https://jaspar.elixir.no/

Up-regulated or higher (499):
ABCC4, ABHD18, ABHD2, ABL1, ABO, ACACA, ACBD3, ACER3, ACSM3, ACTR2, ACTR3C, ACYP2, ADAMTS3, ADAMTS6, ADAMTSL4, ADD1, ADGRB3, ADGRV1, AFF1, AGAP1, AGAP3, AHI1, ANAPC5, ANK3, ANKRD17,
APOE, ARHGAP15, ARHGAP5, ARHGEF12, ARID4B, ARIH1, ARL15, ASH1L, ASXL2, ATAD3B, ATF7IP2, ATG5, ATL2, ATP13A3, ATP2A2, ATP6V0A1, ATP6V0E1, ATP6V1A, ATRX, ATXN7, BAZ2B, BCL2L1, BCR, BICD1, BIRC6,
BMP2K, BPNT1, CA8, CADM2, CAMKMT, CAND1, CARNMT1, CBR4, CCAR1, CCDC12, CCDC32, CCDC88A, CCT5, CD84, CDC123, CDC16, CDC73, CDH12, CDK12, CDK17, CDK6, CDK8, CFAP161, CFAP70, CHEK2,
CHST11, CLASP2, CLCN3, CLEC16A, CLPX, CMC4, CNOT4, CNTNAP2, COL9A1, COLGALT2, COMMD1, COMMD10, COP1, CORO2A, CPQ, CRADD, CRPPA, CSMD1, CSPP1, CUX1, DCAF10, DCAF13, DCAF17, DCAF6, DENND4C,
DGCR2, DHRS3, DHRS7B, DMD, DNAH14, DNAJC16, DNAJC7, DYM, EDEM3, EHMT2, EIF2A, EIF3E, EIF4E, EIF4ENIF1, ELAPOR2, ELAVL1, ELF2, ELL2, ELP4, ENOX2, EPB41, EPHB4, ERBIN, ESCO1, ETFA,
ETV6, EVI5, EVL, EXOC4, EXOC6B, EYA3, FAM13A, FAM13B, FAM222B, FARS2, FASTKD1, FBXL17, FBXO11, FBXW2, FBXW7, FCHSD2, FGF13, FHIT, FKTN, FNBP1, FNDC3B, FOXP1, FXYD5, GABPB2, GABRG3,
GALNT15, GALNT2, GATA1, GATA2, GIT2, GK5, GLCCI1, GMEB1, GNAQ, GNB1, GNGT1, GOLGA1, GOLGA4, GOLM2, GPBP1, GRB2, GTF2F2, GTF2I, HDAC1, HECTD4, HELZ, HERC1, HIBCH, HIC2, HIVEP1,
HMOX2, HNRNPD, HS2ST1, HS3ST3A1, HYCC2, IDE, IGSF1, IKZF1, IL1R1, IMMP2L, INTS4, INVS, IPO8, IQGAP2, ITFG1, ITSN2, JARID2, KATNIP, KDM6A, KEAP1, KIF13A, KIF16B, KIFAP3, KLHL20, KLHL27,
KMT2C, KPNA6, LAPTM4B, LATS1, LIN28B, LIN52, LMO2, LNPEP, LRBA, LRCH3, LRIF1, LRRC58, LTAP1, LYPLAL1, MAP2K5, MAP3K5, MAP4K3, MAPK1, MARCHF8, MBD5, MBNL1, MBTD1, MDM4, MED13, MED13L,
MED23, MED27, MEIS1, MEIS2, METAP1D, METTL15, MICALL2, MLLT10, MSI2, MTCH2, MTPN, MUSK, MYO16, MYO1D, MYO1E, MYO1F, MYO3B, NAA11, NARS2, NCOA6, NEB, NECTIN2, NEDD4L, NEK1, NFATC2,
NFU1, NIPBL, NKTR, NOL4L, NPEPPS, NPTN, NR3C1, NR6A1, NUP205, NUP88, ODR4, OSBPL5, OXSR1, P2RX1, PABPC1, PACS1, PACSIN2, PAFAH1B1, PCBD2, PCDHB16, PCED1B, PCMT1, PDE11A, PDE7A, PDS5B,
PDSS2, PDZD8, PEX14, PGPEP1, PHACTR2, PHF20, PHF21A, PHKB, PHYKPL, PI4KA, PIEZO1, PIGL, PIGN, PIGU, PIK3CB, PKN2, PKP4, PLA2G12A, PLAGL1, PLD3, PLEKHA5, PMEPA1, PNISR, PNKD, PPIL2,
PPM1F, PPP1R12A, PPP1R12B, PPP2CB, PRAME, PSMD14, PSMD4, PSPC1, PTGES2, PTH2R, PTPRC, PUM1, QKI, QTMAN, R3HDM2, RAB1A, RAB40C, RAB5A, RAB8B, RABGAP1L, RAD18, RALGAPA1, RANBP9, RAPGEF2, RARS2,
RBM33, RBM39, RBM5, RBM6, RCOR1, RCSD1, RERE, RESF1, RFX7, RHAG, RIOK3, RIPOR3, RLF, RNF115, RNF214, RNF216, RNF38, ROBO2, RPL31, RPRD2, RPS6KC1, RPTOR, RREB1, RSF1, RSPRY1,
RSRP1, RTF2, RTN4, RUNX1, RYBP, SCAF11, SCAND3, SCAP, SCFD2, SCMH1, SDCCAG8, SEC24B, SEC31A, SENP6, SGMS1, SIL1, SLC12A6, SLC25A12, SLC25A2, SLC35F5, SLC39A11, SLC44A5, SLCO2B1, SLMAP, SMAD2,
SMAD3, SMG5, SMIM8, SNAP29, SND1, SNX14, SNX9, SOAT1, SOD2, SORT1, SOX6, SPC25, SPECC1, SPG7, SPIRE1, SPNS1, SRFBP1, SRPK2, SRSF11, SSBP2, ST6GAL1, ST7L, ST8SIA6, STEAP1B, STIM1,
STK17B, STK40, STON2, STX3, STXBP5, SUCLG2, SUMF1, SUPT3H, SUSD1, SYCP2L, TAB2, TAFA2, TANGO2, TAX1BP1, TBC1D23, TBC1D5, TBCA, TBCK, TCF12, TCF7L2, TEC, TENM1, TFB1M, TFDP2, THRAP3,
TIPIN, TM9SF3, TMEM131, TMEM131L, TMEM135, TMEM165, TMEM181, TMEM267, TNFAIP8, TNFRSF1B, TNK2, TNRC18, TNRC6B, TOGARAM1, TOP2B, TPST2, TRA2A, TRAPPC3, TRAPPC8, TRAPPC9, TRIM33, TRNAU1AP, TXK, UBE2E1, UBE2H,
UBE2N, UBR3, UBXN4, UNC13D, UNC45A, URI1, USP14, USP24, USP33, USP34, USP49, USP8, UTP4, VAPA, VCF1, VPS13B, VWDE, WDR33, WDR43, WDR70, WDSUB1, WNT5B, XPC, XPO4, XPR1,
XRN1, XRRA1, YWHAZ, YY1AP1, ZBTB20, ZBTB35, ZC3HAV1, ZCCHC10, ZCCHC7, ZDHHC14, ZER1, ZFP64, ZFPM2, ZFR, ZHX3, ZMIZ1, ZMYM4, ZNF143, ZNF276, ZNF592, ZNF609, ZNF791, ZSCAN5A, ZYG11A

Down-regulated or lower (499):
H2AC6, DHFR, SH2B3, THEM4, MYO19, RBBP8, RAI14, MND1, TXNIP, TUBA1C, DHX15, UBE2I, EIF3A, FUBP3, HBG1, WASL, UBA6, BCAT1, NAP1L4, PPM1G, TCERG1, CAPNS1, LONP2, KTN1, VARS1,
TMED5, RPL8, RRAS2, METAP1, DAB2, SPIDR, CHCHD10, RAD54L, KNTC1, GAPDH, CALR, TIMM23, P4HA1, CNKSR3, SIPA1L3, POLK, SLC3A2, METTL5, ELOVL6, GLUL, NUP107, CAP1, SERBP1, PDXDC1, ENO1,
BLTP3A, RPLP2, MINDY2, HIPK2, BBX, GCN1, EZH2, STAT5A, SLC25A13, AVL9, ATM, CBFA2T2, PTK2B, SLC2A1, RBBP7, HOOK3, RPS18, INSIG1, ADAM17, ZC3H8, HSP90AB1, H2BC4, TSLIG1, PTPN2, SLF2,
KRT8, P4HB, NIBAN1, RAB11FIP1, SUPT6H, ACSS2, PARN, SFTPA2, NEDD4, FN1, ZXDC, RFWD3, TIMP1, MKI67, EML4, EGLN1, PCGF6, DYNC1H1, KLHDC4, PTGES3, HNRNPC, TMBIM6, PTMA, RELN, RPL36,
MAP1B, POM121, LUC7L, UPF1, SMCHD1, DNAH8, SLC1A5, MAN1A1, CREB3L2, FBXO34, PTPN11, FTL, RPL18, MCM7, SLC5A3, CDKAL1, CNOT10, EEF1D, SERP1, PPM1H, POTEF, NEMP1, GPHN, FANCI, PDE4DIP,
ATAD5, FDFT1, NSRP1, GGA2, SAMD4B, YES1, RPLP0, TCP1, CTDSPL2, SMC5, MSMO1, AAK1, CCNY, RPS28, RSL24D1, PTMS, IQGAP1, DNMT3B, LBR, RPL35, IARS1, RNF19A, NOL8, TRAP1, PA2G4,
DFFA, RBBP4, CDCA2, MYO18B, BRD4, EP300, PRR16, AIG1, SLC6A6, UQCRC2, ZC3H3, ATP5F1B, PPP1R21, AARS1, PARVB, CEP57L1, TPX2, TPM3, FUS, IGF1R, TULP3, TMEM41B, SLC7A11, PSMA3, TAC4,
SETD5, QSER1, TBCD, RPS8, NUP214, TIMM50, LIN9, FKBP5, SET, RAB28, SEPTIN9, XPO6, ARF4, LDLR, HSPA9, KIF20B, GLG1, KMT5B, ESRRB, WASF2, MARK3, IPO7, ADAMTS14, STAT3, SLC20A1,
FAF1, KPNB1, LUZP1, DDX17, RPS5, RPL11, UBR5, BRCA1, NCOA3, DHDDS, RPL34, UBE4B, EFTUD2, PIK3C2A, UGGT2, CLTCL1, RAB3GAP2, FANCA, PDCD11, FLNA, TXNRD1, AK1, IPO9, MKNK2, LDHA,
UBE3C, PDXK, ATF5, UBE2G2, SOS1, ITPRIP, CTNNA1, ARHGAP11A, ZNF846, USP25, HSP90B1, ECPAS, USP9X, PFKP, PHB1, SLC7A5, PSME4, KIF2C, UBE2D3, CCNI, RPL30, VEPH1, OGA, GDA, SEC61A1,
DSG2, MARCHF3, GDNF, AHCY, UTP6, HSP90AA1, PTP4A2, SLC25A33, PTPRA, EPRS1, SQLE, CDC5L, RPS16, SQSTM1, STARD3, SLC2A3, GTF2IRD1, GART, KRT18, SOS2, XPO1, PRRC2C, KIF11, VIRMA, TMEM273,
POLH, FOCAD, SBNO1, CLSPN, NUMB, HNRNPA1, PRKCB, ACAP2, NAP1L1, SERF2, KDM2A, ARHGAP6, ESD, PRKCA, ST3GAL3, TAF1D, TTLL10, MLH1, XRCC2, RAB27A, ILRUN, DSCAM, EXT1, SNX29, TRIM56,
LRP8, KIDINS220, CDC25C, ACTG1, BRIP1, RPL15, WSB1, LNPK, ACOT7, ESR1, MTHFR, RPL6, XRCC4, ALDH1A2, DLG1, ACTN4, ASPH, GAB2, NUP210, CLIP1, MVD, UBAC1, CREB3L1, VIM, CLIP2,
U2SURP, GNPDA1, HNRNPU, SLC25A21, DHCR24, TOP2A, EZR, TUBB, ASPM, VCL, CALN1, ICE1, TUFM, ITGB3BP, KIF1B, DENND4A, BRWD3, SEC16A, RNF217, PRKDC, KIF21A, RALY, DIAPH1, MAP7, SMG6,
PHF3, LOC112694756, SLC16A1, FDPS, CUL4A, MRPL13, MAP3K4, RUFY1, SSRP1, SPATS2L, TGFBR3, ZCCHC8, SAE1, CEP192, PSMB3, RHBDD2, RPS20, DARS1, TGOLN2, NUCKS1, DEK, MTOR, HMGCS1, HPCAL1, TAF15,
TOX4, AFF4, UBTF, TCAIM, DDIT4, STT3A, DIAPH3, FBXO42, R3HDM1, GFPT1, MAP4, EIF2S3, BNIP3L, TEAD1, ZFAND3, GRB10, CLIC1, CEP295, TASOR2, RPL12, KHSRP, DHX30, FKBP14, BUD23, TNIK,
HEATR1, TIAM2, ZNF83, SLC25A1, CMBL, PTPRB, MGAT5, FANCL, CHD4, KRIT1, CALU, RACK1, EIF1, RPS2, POLA1, EIF4EBP2, PIP4K2A, MYO9B, MDN1, SAR1B, RPLP1, EIF5AL1, PRKAA1, DNA2, TANC2,
TMSB10, NUDC, ZKSCAN1, MCM8, SMC4, CDC27, EIF4G1, KDM3B, DENND5A, CFH, VMP1, FBXL13, PCDH9, SREBF2, CCND2, HBE1, DBF4B, UBR4, ZSWIM6, CS, HNRNPR, PRRC2B, SEC13, HSPD1, TPI1,
FANCD2, HADHA, SCAI, UBL4A, NUP98, RPL36A, RPRD1A, CAPZA1, CD81, VPS45, RPS3, CDR2, MRPL37, LCOR, NSD1, RBL2, DBF4, TANGO6, HOMER1, STT3B, SEL1L3, RFC2, SCD, MAP7D3, MBD4,
FAM171A1, DNASE2, GCLM, SH3D19, CDC42BPA, NPM1, TPR, RPL32, CSE1L, SYNGAP1, SCFD1, PCLAF, EIF3I, RPSA, SMARCA4, MYADM, PDIA5, CELF1, TBL1X, EXO1, ANKRD11, USP32, MTHFD1L, RPS19

Gene list: K562 ZM 447439 10UM 24H
